Expression In VUB01 Vs VUB03 NPCs GSE7178
Mus musculus, Enrichr library HDSigDB Mouse 2021

Study: GSE7178
Set type: gene signatures collected for Huntington's disease research
Resource: https://www.hdinhd.org/

Genes (92):
Chml, Tmem164, Cat, Inpp5f, Nap1l5, Mtm1, Rwdd2b, Slc25a14, Med30, Wdr44, Fundc1, Itgb1bp1, Iah1, Rtl8a, Mns1, Gstt1, Fkbp1a, C1qtnf3, Pdha1, Ube2a, Dcakd, Ccdc91, Sumf1, Ctso, Psph,
Kdm6a, C1galt1c1, Usp11, Rbbp4, Mcts1, Rbmx2, Psmd10, Nkrf, Wars2, Gnai3, Slitrk4, Stag2, Rap2c, Tusc1, Tulp3, Kdm5d, Peg3, Ralb, Kdm4b, Ddx3y, Nnat, Pwwp3b, Vamp5, Calca, Uba1,
Tceal1, Amacr, Helq, Pir, Ednrb, Pabpc4l, Qpct, Chm, Ddx3x, B3glct, Ampd3, Zfx, Enox2, Kdm5c, Drc4, Rgmb, Eif1ax, Mtmr1, Wdr90, Zxdb, Uty, Ndufb11b, Morf4l2, Pura, Gpm6b,
Pdha2, Thnsl2, Trappc2b, Nkap, Rnf213, Rln1, Cflar, Zdhhc9, Bex6, Rps4x, Kansl1, Usp9y, Usp9x, Xiap, Net1, Rbbp7, Churc1
